Organism: Homo sapiens
Source: Harmonizome dataset GEO Signatures of Differentially Expressed Genes for Transcription Factor Perturbations
Set type: transcription factor perturbation
Association: gene-transcription factor associations by differential expression of gene following perturbation of transcription factor
Measurement: gene expression by microarray

Increased expression (443):
DKK1, QPCT, LIPG, PCDH10, MAML3, TNFRSF19, LHX1, HSPA12A, DKK4, WLS, IGFBP5, ID3, CRLF1, CYP24A1, NR0B1, PAPPA, TMTC1, TFPI, MERTK, PKDCC, CPNE8, CER1, CDKN2B, LAMB1, TACSTD2,
ERP27, GMPR, AXL, AXIN2, FLRT3, ZNF185, ARHGAP21, EGFLAM, MSX1, FAM114A1, NFATC2IP, MIR1915HG, ALPK2, DAB2, RARB, PCDH7, GAD1, PPP2R3A, BMP2, ANKRD1, FAM89A, CLN5, TNC, FBN2, SAMD3,
HAPLN1, SYT7, BGN, SH3PXD2A, ADGRL3, F3, CTHRC1, LRIG3, SFRP1, USP3, SAT1, TIAM1, MIXL1, SLCO2A1, ATP2B4, MEIS2, EOMES, FAM149A, IL1RAPL1, SYT1, ENC1, LGI1, LONRF1, PDGFC, MATN3,
PPM1K, MBNL2, ADGRL2, F2RL1, FGF17, PLXNA2, FREM1, MYL4, LGALS8, APLNR, PREX1, MARCKS, LRRC3, DBR1, NINJ2, TMEM33, APCDD1, BCDIN3D, RNF19A, SLC7A14, LPAR1, CSMD1, SERPINE2, ATP8B1, CDH11,
PLEK, EPSTI1, UGT2B28, LRRC42, COLEC12, GPR37, MAP4K5, MOB1B, PAM, WNT2B, CNTNAP2, UBE2J1, FUT8, GPR83, PCDHB10, CALB2, SOX18, TGM2, RHOBTB3, DTWD2, AKR1C2, NUAK1, SLIT2, CST1, CALCR,
SDC2, ISL1, EFNB1, SP5, ITPRID2, CFAP206, OR52A1, RPL37A, BCAT1, DKK3, SATB2, MARS2, CLDN11, PPM1H, S1PR3, DLX5, ZNF433, FZD8, RBMS2, TIPE1, HS3ST3B1, ITPRIPL2, MYCT1, ISM1, PKP2,
GPD2, PTPRD, COL4A1, PPP2R2C, EFNB2, LIN54, FLRT2, TMOD1, RAB27A, TAOK2, DACH1, RCAN2, ASS1, CFLAR, SOX17, ST8SIA4, NEDD9, CA2, KIT, DSP, STC1, TBC1D2, CCN6, NKD1, SPON1,
ITGAV, GLO1, ENPEP, ZMYM6, CGN, NCALD, PDE4B, RNASE6, ACKR3, RGS16, CIBAR1, FBXO5, SNX16, INPP4B, DUSP10, MMP9, RNASE1, NOD1, SLC12A2, RAB11FIP1, C8A, TIPARP, LIX1, RHOB, RNASE4,
BNIP3L, MAP2, ROR2, NEBL, PLAGL1, AMOT, PTGER4, PHACTR2, SLC1A3, PROSER2, TOP2A, CADM1, EPCAM, HDAC9, MEIS3, ARRB1, TENM3, F9, LTB, EFEMP1, DYNLT5, OLFML2A, ARK2C, CDKN2A, RFX3,
RHBDL3, KIFAP3, DNAI7, CYP1B1, RNLS, PITX1, FAM43A, LOXL4, CORO2A, BMF, SCIN, B4GALT2, SHISA2, GSC, MYL10, SLC4A7, MN1, PIK3CA, ZNF702P, PPA2, TXNIP, CEP112, MYOF, CXCR4, ZHX2,
MIR9-1HG, OTX2, TUBB2A, TM4SF1, CCL11, BMPR2, TAF9B, COL5A1, IER3, WIPF1, SPRY1, ABTB3, SLC35F5, ADGRA2, MALT1, TCIRG1, BARX1, ACTA1, TMEM123, ID2, EPHA4, DLK1, FOXF2, CAPZB, PDLIM3,
CPE, CRABP2, PLEKHG3, RNF145, KCNK1, APOBEC3G, MYC, DSC2, DNAJC15, SELENOP, HERPUD2, SLC40A1, RYK, GLIPR2, GCNT1, ZNF277, GPRC5A, DOCK7, GNG11, FZR1, EYA1, NTN4, LHX6, CAVIN4, FGF8,
ADORA1, S100A3, NR4A2, CMTM7, SKIDA1, CCND2, RELN, NPSR1, PDGFRB, PMEPA1, CITED2, TBX3, ATP7B, MOSPD2, RPP38-DT, MAP3K1, NXN, SLC1A1, CALHM5, LEPR, RGL1, UBASH3B, TEX44, HEG1, CALD1,
PAWR, TEK, FOXA2, EDN1, SUCLA2, LEMD1, CDH2, SLC16A3, CDX1, KRT16P2, CCDC92, SLCO1C1, SMARCD3, NTF3, NTN1, TMEM50B, IER5L, TNNT2, JAM2, ACVR1C, PDC, PRKD1, P3H2, CD8A, AFF1,
YPEL2, KRT75, HTATIP2, TICAM1, WNK1, ANGPT2, PLA2G12A, METTL15, SESTD1, FBXO40, C1QTNF6, F2R, SPOCK2, LMO2, MAOA, FGF18, SYT15, PTGIS, EPS8L1, DENND2A, CAPN14, RAI1, PRSS23, FOLH1, FZD2,
TCEAL9, SSBP2, P2RY1, DUSP6, SLC51B, ZCCHC24, ANG, RCN1, RLN1, ARL4C, MSMO1, ITSN1, FOXP4, SLC10A4, CNTFR, STOM, IL17RD, AKTIP, PCDHB13, RORA, AVEN, FIGNL2, SMCHD1, SEL1L3, DCBLD1,
PDE3B, CASZ1, ERBIN, PTCH1, DPY19L1, FMNL2, GREM1, ADARB1, PTCHD1, ZMYND11, ZNF217, PITX2, KLHL4, TGFBR3, SDHAP1, NOX4, FBXO22, OXR1, PTPDC1, ABCC3, TNFRSF11B, FAM110D, IL32, HSPA2, FERMT1,
PDPK1, BTN2A1, ANO4, ENDOV, TNNT1, FOXG1, TMEM229A, REST, CNTRL, CAV2, PSG6, S100A4, FBXO6, GTF2A1, NRSN1, RAB11FIP2, PDLIM5, HAND1

Decreased expression (534):
TMEM125, B3GNT1, POU5F1, CD83, SUPT7L, INKA2, SRA1, KCNN2, ZSCAN32, CHN1, CXCL6, TFAP4, MID1, GCNT2, ETV6, JARID2, DNAJC12, CEACAM1, PEX39, CCNA1, PRDM14, ZXDB, DMRT2, CD24, UNC5B,
STAMBPL1, SKA3, DKC1, IFIT3, NPY5R, PDZD4, LRRC17, NDUFAF7, WSCD1, GNA14, PMS2, ZSCAN2, SLC52A1, ZNF211, TMSB4Y, PHC1, IFIT1, IDH3A, CCM2L, TMEM116, MINDY2, TAP1, RAB19, NUCLEOLIN, CFAP95,
ABCC2, CXCL8, CASP3, IFIT2, CKMT1B, TGIF1, GOLGA6L5P, EME1, RPP25, STYX, MT1A, MYCN, THYN1, SPARCL1, LIM2, FOXI2, RNF11, SLC22A23, MPPE1, GRM4, LOC100509303, HSD17B6, PARM1, CRYBG2, RNF114,
GDF3, AFP, SETD4, WIPF2, VSNL1, NPTX1, PAGE2, NR5A2, PPM1J, ZNF585A, JAZF1, LRAT, ERP29, SOX2, MT1F, EGR2, SFRP2, PATZ1, CAPN11, LOC729860, MTA3, ESYT3, DNMT3B, RN7SK, HTR3A,
CYB5D1, SYT6, IFI6, CPT1A, TSHZ3, MRAP2, GOLT1A, BRINP1, ACTL6B, MAG, PTPRE, SEPHS1, AIFM1, CEMIP, FILIP1, NPFFR2, RAB8A, KAZN, LRRC26, ETV5, MTIF3, UBTF, DPYSL3, RGS2, EMG1,
PCDH18, PLAAT3, RMND5B, THSD4, PIM2, ICAM3, MT1E, DPPA2, CXCL5, RND2, RABL2A, ZNF589, IQSEC2, GH1, ATP2A3, NSUN7, RIMKLA, AMIGO3, BCOR, GLB1L3, WASHC2C, IL17RE, ANKRA2, NECTIN3, POLR2G,
COX7C, PANK2, AHCY, MSC, LIAS, MPP1, ADORA2B, C2orf15, ARHGAP22, NDUFAF6, THY1, ACER2, TSR2, PAK1, NME1, WWP2, IFI44, SERPINB9, ALKBH2, MT1X, SLC16A10, BBS5, PCP4, MAP4K1, AKAP7,
MCM2, PIGY, CENPO, NFYC, DHX58, SLC17A2, DEPTOR, DIAPH2, PSMB8, PCSK6, NECAB1, CCNI2, SIGIRR, CASP10, ORC5, SLC27A2, NIPBL, GLYAT, NFKBIB, MYH2, EIF2B2, PTGFRN, HMX2, ZNF770, H3-3A,
PCDHGA1, PIF1, RUNX1T1, NSG1, UTF1, METTL13, ZNF470, OGDH, PI4K2A, RNF6, SP8, NKX2-1, HSD17B4, RAB7A, PRSS12, COPS2, TRIM21, RAB31, FRMD5, CXCL11, CH25H, SLC51A, SURF6, CAVIN3, MRPL57,
H4C2, CBR3, TENT5B, RND1, CMKLR1, PYCR2, MRPL34, SH3TC2, FOXO1, LIPT1, COBL, GBA3, MOCOS, TMEFF2, C1orf116, RGN, ZNF525, TRIM54, TTF1, MT1G, USP44, MRPS30, OR6K6, PMS2P2, TCTN3,
PLIN2, FOXA3, DBF4, EFNA3, WDR12, RINL, EYA3, RIPK1, XRN1, CBR1, MRPS9, PLD5, PCNX2, SULF1, MTMR1, TOX, TTC23L, HENMT1, ACSL6, GPM6B, PDE4C, FAM124B, RNF208, SMN2, RBPJ,
PLEKHG6, ITPK1, GEMIN6, GPR176, C1orf210, NQO2, LRRTM1, SEMA4D, RECQL5, CCL4L2, ZIC5, MRPS21, TP53I3, HCLS1, DAGLA, POLR1C, CLDN1, AHSP, DOK5, RASL11B, PLCL2, CTRL, ERVMER34-1, SLC37A1, RFPL1,
KLHL3, MAN1C1, KCNN1, STEAP1, TMEM208, POLI, GAGE12I, KCNK7, C1D, DHX34, CFD, ZKSCAN7, SLC35A2, CCDC172, U2AF1L4, RUNX2, NCF1C, B3GALT5, FAM220A, DNAAF3, CXCL12, EFL1, BHLHE22, PPM1B, SLC25A21,
SCN2A, NMNAT2, GADD45G, EPB41L4B, TCAIM, SLC30A1, UTP14A, PARVG, STOX2, FAM43B, A1CF, COQ8A, PDHA2, PIMREG, CHORDC1, FAM24B, ORMDL1, TOM1L1, ACOX2, MTPAP, KLRG1, LMCD1, CSAG2, GPRC5B, ZNF761,
MCOLN2, TEPSIN, PAIP2, ATG12, PGAP2, BCCIP, CPEB1, MGME1, IFIH1, LOC643201, CDKN3, RTN4IP1, FOXH1, ZNF696, CHST8, RFXANK, GLDC, BDNF, GOLGA6C, PARD6A, CES1, CSRNP1, ING3, SSX1, FAM171A2,
GYG2, CCDC32, PLAC8, ANXA3, MASP1, ASPH, FAM217B, RBM12B, FNDC5, CHRM2, PDZD8, MID2, TNXB, CTNNB1, TEX2, PWWP2B, TFPI2, SYNGR1, ST3GAL3, CEP128, RORC, CCDC89, NCAPG, LAYN, VIP,
RASGEF1C, MAMLD1, VCF2, CSF1R, ADAM19, KLF6, DBH, C18orf54, HPGDS, LPGAT1, CPD, XPNPEP1, SH3BGRL2, TSPAN7, ZMIZ1, MACIR, SNX25, FRMD4B, ROBO2, CHMP7, TMEM218, FAM167A, CIPC, ATP11C, MINAR1,
FAM107A, MXRA7, ITGA2, AHNAK2, DCAF6, BCL7C, ALDH1A3, GNPDA2, LAMP2, MACROH2A1, SOWAHC, NHSL2, TC2N, APPBP2, RAB11A, ADAMTS1, BRD10, TCEAL7, BIRC2, PTPN21, DNAH1, LRP4, SLC2A3, PREPL, DACT3,
GSTA1, FOXE1, OTULIN, MUC6, IRF2BP2, ACTL9, CLIC6, TLR4, KRT71, CADPS, SERTAD4, BRAF, ANKRD46, SDC3, C1orf198, TIMP3, PJA1, SMAD5, LHX4, RDH14, TRIM23, ENPP1, PPFIBP1, ADAMTS9, LOC401312,
PSTPIP2, LRATD2, SPRR4, EFHD2, HECTD2, LARP7, FOXQ1, CNKSR3, VENTXP7, PRKACB, PPL, CDH6, KRCC1, COLGALT2, DNAAF9, SEMA5A, KIF14, CYYR1, ENTREP1, NT5C2, DACT2, MGAT3, NKX3-2, CCDC85C, JAK2,
PTPRF, MLPH, ANLN, FOXC2, NR2F2, ANKRD6, UBQLN4, PCMTD1, EPB41L3, VPS13A, ZNF704, TWSG1, MYH9, PXYLP1, SLITRK5, MYO3A, CBFA2T3, RUNX1, RALGPS2, NIBAN2, GLYCAM1, OSBPL8, MMP7, EML1, STRA6,
SEPTIN6, CEP170, FBLN2, FRYL, FRMD6, PRICKLE2, LZTS1, SST, FOXJ2

Set: pou5f1_20526341_human_embryonic_stem_cells_hesc_lof_human_gpl6947_gse21135
Study: GSE21135
Link: http://www.ncbi.nlm.nih.gov/geo/query/acc.cgi?acc=GSE21135
